Organism: Homo sapiens
Source: Harmonizome dataset Tahoe Therapeutics Tahoe 100M Perturbation Atlas
Set type: drug perturbation
Association: gene-drug perturbation associations by differential expression of gene following drug perturbation
Measurement: gene expression by RNA-seq

Increased expression (100):
- FNDC3B (fibronectin type III domain containing 3B)
- ITGA2 (integrin subunit alpha 2)
- EDIL3 (EGF like and discoidin domains 3)
- RAD51B (RAD51 paralog B)
- GRB10 (growth factor receptor bound protein 10)
- SIPA1L1 (signal induced proliferation associated 1 like 1)
- MAGI2 (membrane associated guanylate kinase, WW and PDZ domain containing 2)
- EFNA5 (ephrin A5)
- IMMP2L (inner mitochondrial membrane peptidase subunit 2)
- SMAD3 (SMAD family member 3)
- GPRC5A (G protein-coupled receptor class C group 5 member A)
- ZEB2 (zinc finger E-box binding homeobox 2)
- NHS (NHS actin remodeling regulator)
- NAV2 (neuron navigator 2)
- PHLDA1 (pleckstrin homology like domain family A member 1)
- CD44 (CD44 molecule (IN blood group))
- CD55 (CD55 molecule (Cromer blood group))
- ABTB2 (ankyrin repeat and BTB domain containing 2)
- NR3C1 (nuclear receptor subfamily 3 group C member 1)
- HMGA2 (high mobility group AT-hook 2)
- PPFIBP1 (PPFIB scaffold protein 1)
- TANC2 (tetratricopeptide repeat, ankyrin repeat and coiled-coil containing 2)
- KYNU (kynureninase)
- HIF1A (hypoxia inducible factor 1 subunit alpha)
- TGM2 (transglutaminase 2)
- MAP4K4 (mitogen-activated protein kinase kinase kinase kinase 4)
- TFPI (tissue factor pathway inhibitor)
- AKAP9 (A-kinase anchoring protein 9)
- EGFR (epidermal growth factor receptor)
- VEGFA (vascular endothelial growth factor A)
- PDE4D (phosphodiesterase 4D)
- EHBP1 (EH domain binding protein 1)
- ITPR1 (inositol 1,4,5-trisphosphate receptor type 1)
- USP34 (ubiquitin specific peptidase 34)
- DOCK5 (dedicator of cytokinesis 5)
- NRP1 (neuropilin 1)
- MAML2 (mastermind like transcriptional coactivator 2)
- PARP8 (poly(ADP-ribose) polymerase family member 8)
- PITPNC1 (phosphatidylinositol transfer protein cytoplasmic 1)
- NTN4 (netrin 4)
- IL6ST (interleukin 6 cytokine family signal transducer)
- ANTXR2 (ANTXR cell adhesion molecule 2)
- HIPK2 (homeodomain interacting protein kinase 2)
- PELI1 (pellino E3 ubiquitin protein ligase 1)
- PDLIM5 (PDZ and LIM domain 5)
- GNGT1 (G protein subunit gamma transducin 1)
- ANKRD28 (ankyrin repeat domain 28)
- IRAK2 (interleukin 1 receptor associated kinase 2)
- MBNL1 (muscleblind like splicing regulator 1)
- PCBP2 (poly(rC) binding protein 2)
- RAPGEF2 (Rap guanine nucleotide exchange factor 2)
- LHFPL2 (LHFPL tetraspan subfamily member 2)
- ECE1 (endothelin converting enzyme 1)
- STK38L (serine/threonine kinase 38 like)
- DCBLD2 (discoidin, CUB and LCCL domain containing 2)
- TRIO (trio Rho guanine nucleotide exchange factor)
- VEGFC (vascular endothelial growth factor C)
- DPYSL3 (dihydropyrimidinase like 3)
- LRMDA (leucine rich melanocyte differentiation associated)
- ATP13A3 (ATPase 13A3)
- GLCCI1 (glucocorticoid induced 1)
- GRIK5 (glutamate ionotropic receptor kainate type subunit 5)
- ZBTB20 (zinc finger and BTB domain containing 20)
- RAB27B (RAB27B, member RAS oncogene family)
- PTK2 (protein tyrosine kinase 2)
- ATP2B4 (ATPase plasma membrane Ca2+ transporting 4)
- UBA6 (ubiquitin like modifier activating enzyme 6)
- NFAT5 (nuclear factor of activated T cells 5)
- TJP1 (tight junction protein 1)
- SVIL (supervillin)
- VMP1 (vacuole membrane protein 1)
- RUNX1 (RUNX family transcription factor 1)
- SIK3 (SIK family kinase 3)
- RAP1B (RAP1B, member of RAS oncogene family)
- RARB (retinoic acid receptor beta)
- PRG2 (proteoglycan 2, pro eosinophil major basic protein)
- MAST4 (microtubule associated serine/threonine kinase family member 4)
- ADD3 (adducin 3)
- ATXN10 (ataxin 10)
- DSCAM (DS cell adhesion molecule)
- RICTOR (RPTOR independent companion of MTOR complex 2)
- SYAP1 (synapse associated protein 1)
- PMEPA1 (prostate transmembrane protein, androgen induced 1)
- KDM2A (lysine demethylase 2A)
- PTPRM (protein tyrosine phosphatase receptor type M)
- MEIS2 (Meis homeobox 2)
- HIVEP2 (HIVEP zinc finger 2)
- ESYT2 (extended synaptotagmin 2)
- ALCAM (activated leukocyte cell adhesion molecule)
- DST (dystonin)
- GREB1L (GREB1 like retinoic acid receptor coactivator)
- KSR1 (kinase suppressor of ras 1)
- P4HA1 (prolyl 4-hydroxylase subunit alpha 1)
- WLS (Wnt ligand secretion mediator)
- ITGAV (integrin subunit alpha V)
- SYNJ2 (synaptojanin 2)
- DOCK4 (dedicator of cytokinesis 4)
- WWTR1 (WW domain containing transcription regulator 1)
- SYT1 (synaptotagmin 1)
- ANKH (ANKH inorganic pyrophosphate transport regulator)

Decreased expression (100):
TMSB10, CXCL8, FAM20C, HSPA5, VIM, GAPDH, PTGS2, PTMA, TPT1, HSP90B1, FTL, TIMP1, FN1, TFPI2, SLC5A3, MTSS1, TMSB4X, RAB1A, EIF1, RBM39, CANX, IER3, AHNAK, KDM3A, IFI6,
RPL35A, SCD, S100A6, MT2A, RPS21, IGFBP3, SAMD9, DDIT3, NRG1, RPL32, IL1B, PGK1, UBC, CYP1B1, RPS19, STAT1, RPL34, TM4SF1, RABGEF1, CALR, GNAS, NDRG1, HLA-B, H1-0, DLG1,
STC1, SOX4, THBD, LOX, HDLBP, ATG7, RPL31, CP, RPL36, S100A10, DDX5, UBR5, EFCAB13, TMEM263, RAI1, RPL19, RPLP1, RPS24, CDH13, TGFB1, BTG1, RPS29, ENO2, CNOT2, ZMYND8,
RPL11, GNB1, TIMP3, HLA-C, RPL37A, COL12A1, ALDH1A3, APBB2, RPLP2, SDC4, COXFA4L3, PRRX1, HNRNPH1, ANKRD11, ZNF804A, RPL23, GALNT18, COL7A1, SQSTM1, RPL38, CACNA2D3, HLA-A, SDK1, PDIA3, NAV3

Gene list: Thymol_NCI-H1792
Thymol perturbation in NCI-H1792 cell line (Tahoe Therapeutics)
